Gene list: CPC006 A375 6H-le 135-20.0
Species: Homo sapiens
Database: Enrichr library LINCS L1000 Chem Pert
Set type: genes differentially expressed after treatment with a drug or compound
Resource: https://clue.io/

Up-regulated or higher (19):
AMZ2 ANP32A APEH ASRGL1 C5 CCDC144A CDH3 DAP EDEM3 ERG GPR22 GRID2 GRIK1 HEMK1 ITGA6 NOSIP PLS1 PTK2B SLC27A3

Down-regulated or lower (2):
OXCT1, LSR
